# CRCGN014_HEPG2_24H:G05

Organism: Homo sapiens
Source: Harmonizome dataset Carcinogenome Chemical Perturbation Carcinogenicity Signatures
Set type: small molecule perturbation
Association: gene-small molecule perturbation associations by differential expression of gene following small molecule perturbation
Measurement: gene expression by L1000 assay

methoxychlor 40.0 um perturbation at 24 h in HEPG2 (Carcinogenome)

Increased expression (62):
CXCL2, MVP, PRR15L, CNPY3, RELB, INPP1, TRIB3, NOSIP, PPARG, GNAI1, SQSTM1, ATP11B, VAT1, SNAP25, CIAO3, MYLK, CTSL, NPDC1, PLOD3, RFNG, ARHGEF2, HOXA10, TRIB1, P4HTM, RPP38,
DDIT4, EGR1, CLPX, SLC35F2, E2F2, KDM5A, AARS1, MBNL2, MYC, DIPK1A, EIF4EBP1, TIMM17B, RAB21, RAP1GAP, TBP, CARMIL1, YJU2B, MBTPS1, CAMTA2, PYCR1, HOXA10-HOXA9, GSTZ1, CDC42BPB, IGF2R, MTX1,
ATP6V1E1, H2AC6, KIFBP, GLRX, ZZZ3, TERF2IP, DDRGK1, KAT2A, PYGB, AMPD2, KCNK1, ICAM1

Decreased expression (81):
- CCNB1 (cyclin B1)
- RFC2 (replication factor C subunit 2)
- MELK (maternal embryonic leucine zipper kinase)
- CDC20 (cell division cycle 20)
- PSRC1 (proline and serine rich coiled-coil 1)
- ZMIZ1 (zinc finger MIZ-type containing 1)
- UBE2C (ubiquitin conjugating enzyme E2 C)
- PLEKHJ1 (pleckstrin homology domain containing J1)
- SLC7A5 (solute carrier family 7 member 5)
- CDK1 (cyclin dependent kinase 1)
- PLK1 (polo like kinase 1)
- ZNF586 (zinc finger protein 586)
- TOP2A (DNA topoisomerase II alpha)
- SUV39H1 (SUV39H1 histone lysine methyltransferase)
- CCNA2 (cyclin A2)
- ZDHHC6 (zDHHC palmitoyltransferase 6)
- BIRC5 (baculoviral IAP repeat containing 5)
- TUBB6 (tubulin beta 6 class V)
- TCTN1 (tectonic family member 1)
- MYBL2 (MYB proto-oncogene like 2)
- AURKB (aurora kinase B)
- HAT1 (histone acetyltransferase 1)
- HMGCS1 (3-hydroxy-3-methylglutaryl-CoA synthase 1)
- CASP7 (caspase 7)
- CDC25B (cell division cycle 25B)
- BUB1B (BUB1 mitotic checkpoint serine/threonine kinase B)
- LDHD (lactate dehydrogenase D)
- LBR (lamin B receptor)
- CDCA8 (cell division cycle associated 8)
- KIF11 (kinesin family member 11)
- HMGCR (3-hydroxy-3-methylglutaryl-CoA reductase)
- YKT6 (YKT6 vesicular SNARE protein)
- ICAM3 (intercellular adhesion molecule 3)
- KDM3A (lysine demethylase 3A)
- NCAPD2 (non-SMC condensin I complex subunit D2)
- KIF4A (kinesin family member 4A)
- ASPM (assembly factor for spindle microtubules)
- SPDL1 (spindle apparatus coiled-coil protein 1)
- CHEK1 (checkpoint kinase 1)
- HADH (hydroxyacyl-CoA dehydrogenase)
- ISOC1 (isochorismatase domain containing 1)
- FOXM1 (forkhead box M1)
- LSM6 (LSM6 homolog, U6 small nuclear RNA and mRNA degradation associated)
- UBE2S (ubiquitin conjugating enzyme E2 S)
- CCNF (cyclin F)
- MKI67 (marker of proliferation Ki-67)
- HMGB2 (high mobility group box 2)
- CDCA3 (cell division cycle associated 3)
- MCM10 (minichromosome maintenance 10 replication initiation factor)
- H2AX (H2A.X variant histone)
- GTF2A2 (general transcription factor IIA subunit 2)
- ITGAE (integrin subunit alpha E)
- ZNF274 (zinc finger protein 274)
- TRIP13 (thyroid hormone receptor interactor 13)
- CDC25A (cell division cycle 25A)
- POLR1A (RNA polymerase I subunit A)
- ASF1B (anti-silencing function 1B histone chaperone)
- NUP85 (nucleoporin 85)
- NEIL3 (nei like DNA glycosylase 3)
- NFKBIA (NFKB inhibitor alpha)
- HIF1A (hypoxia inducible factor 1 subunit alpha)
- PAFAH1B2 (platelet activating factor acetylhydrolase 1b catalytic subunit 2)
- NVL (nuclear VCP like)
- DDX3Y (DEAD-box helicase 3 Y-linked)
- DLGAP5 (DLG associated protein 5)
- PGRMC1 (progesterone receptor membrane component 1)
- INSIG1 (insulin induced gene 1)
- UGDH (UDP-glucose 6-dehydrogenase)
- HJURP (Holliday junction recognition protein)
- EXOSC9 (exosome component 9)
- CDK2 (cyclin dependent kinase 2)
- CENPA (centromere protein A)
- TLR4 (toll like receptor 4)
- CKAP2 (cytoskeleton associated protein 2)
- DHFR (dihydrofolate reductase)
- EXO1 (exonuclease 1)
- HMGN2 (high mobility group nucleosomal binding domain 2)
- EGF (epidermal growth factor)
- KIFC1 (kinesin family member C1)
- CENPI (centromere protein I)
- CENPE (centromere protein E)
